BRD-K34604755
Homo sapiens, Harmonizome dataset LINCS L1000 CMAP Chemical Perturbation Consensus Signatures

Set type: small molecule perturbation
Association: gene-small molecule associations by differential expression of gene following small molecule perturbation
Measurement: gene expression by L1000 assay

Increased expression (206):
SFTPB, SCCPDH, LY75, DOCK9, SLC34A2, LTBP2, LAMP3, SLAMF1, FYCO1, AP2B1, SFTPA2, DDX1, SULF1, LGALS14, TGM2, CBX1, PSMD1, DDB2, BPIFA1, NAGA, PARVB, ATXN1, PDS5A, AICDA, LIMS1,
DRAM1, PLCB4, MRE11, SMARCAL1, NYNRIN, NEK9, SERTAD3, AGMAT, RUNX2, SYNPO, LIMS3, STX17, PIAS3, EXOSC7, TMEM131L, EBI3, H2BC15, FMO3, KLHL3, CMAHP, BDH1, RPL3, LUC7L3, RPL32, ETFA,
JPT2, ITPR2, RFTN1, RSF1, MUC5B, TMCO6, STK25, PLA1A, GBP1, ZNF318, PDHB, PKD1, ZFHX3, MID2, NFE2L3, SLC10A1, GRAMD2B, GTF2F2, PTPN9, RARS1, TBC1D2, INVS, EPS15, IL15, COL7A1,
TNS3, FCHSD2, IL3, PTPRU, GNG13, EFR3A, ZNHIT6, WSCD2, ZNF334, MMRN1, HOXB7, QSER1, ZMYND8, GOLGA1, CYP3A4, TRIM22, INPPL1, CYP1A1, CLTA, MTUS1, LY6G5C, PLS3, NPY6RP, LTA, ITGB3,
SAMM50, SIX1, ZNF532, HTRA2, CFH, CXCL9, GBF1, SCARA3, DOCK2, PAAF1, ANK1, GFRA1, TNS2, PAM, VGLL3, EEA1, MED4, CDK2, MTARC2, ECH1, IL27RA, TNFAIP1, CUL4A, LRP5L, MYH10,
FSTL3, RPL5, TPX2, WFDC2, CDC42BPB, TNFRSF9, MXRA5, FAT1, HSD3B1, KDM3B, CACNB3, NPR2, HOXB2, FKBP15, FBN1, TRIP11, FNBP1, MN1, RASSF9, SPAG6, RDH8, ABCG1, RANBP2, EXOSC10, CLNS1A,
STS, URI1, VPS53, CELSR1, SLCO1B3, SEC14L1, CTPS2, HLA-F-AS1, TRAF1, CPS1, GALNT2, HMGCL, SLC25A20, HOXB6, IMMT, H2BC14, PLA2G4C, WWC3, ABCB11, MATN1, NKTR, PSMC1, NOAZFP, SMC3, UBXN4,
SIX3, EFNA5, DUSP10, FLOT1, PFKM, C1RL, MTNR1A, SPOP, NUP62, OR52A1, RPL19, RSAD1, SH3BP4, PRR14, CGA, FAM114A1, TUBGCP5, DOCK1, RGS9, FAT2, HOXC13, CCT8, PBX3, CKAP5, FEZ2,
CDKN2A, FAM13A, VPS13C, NDUFS2, SCNN1G, SCGB1A1

Decreased expression (199):
ADGRA3 CA4 CFL1 KLF2 PTN FRAS1 DOC2A WWOX ARHGEF4 USP2 IL1B CHIC2 MSRA PNP CDH22 ELAVL4 CD177 MAGEL2 CXCR2 PGLYRP1 SATB2 UGT2A3 SLC17A6 WTAP INSL5
ERC2 MCUB TRIB2 RFPL3 LSAMP MAD2L1BP DNAH17 DUSP9 TTYH1 SH3GL2 RNASET2 LILRA2 RASGRP2 MT1M CADPS2 CWH43 TMSB10 CYRIA ROPN1B GPRC5D PLBD1 DNAJB1 TREML2 GRIK5 RFPL1S
S100A6 AKIRIN1 SLC16A7 KCNE4 OLIG2 CCK NAMPT DENND2D IFNB1 IL1A CRNN LEFTY1 FCMR IL1R2 PPP1CA DEFA4 CTRC MYOM2 CEACAM8 TMPRSS11E SH3YL1 SQOR ASIC4 GMEB1 NECAB2
TUBA1B TMEM38B MUC2 NMB NUDT11 MARCHF3 A2M CLN8 PDPK1 JMJD6 S100A12 CSPG5 MIS12 SNX3 AMD1 BPI MS4A3 PTH1R NKX2-2 IL1RN PIPOX TYROBP SPCS3 ST8SIA1 MOG
NHLH1 ZNF787 CLDN6 KRT10 NCAN RUBCNL LIPF PTPRH CAMP DPY19L1P1 SEMA6A SLC4A4 HOXD13 HPCAL4 OLFM4 GPD1 S100A4 TLK2 GAP43 PSPH S100G TRAPPC9 CRYBB1 IL6 ENOSF1
CYTH4 DHRS2 SERPINB2 TENT5C OAZ1 ZNF835 SCAMP5 AQP8 MANF ARSF MAGEH1 SLC25A37 CLCA4 PI3 FCGRT CRYAA S100P VPS9D1 MAP2 SYNDIG1 SPATA2 ACACB BBOX1 IPPK RNF138
TMBIM4 NLRP3 DSC2 MTHFD2L CDC6 ALB B3GAT1 NMU SPP1 AQP2 GDPD2 EDN3 MAOB MT1F ADAP1 MS4A12 ASRGL1 GNG3 CDC42EP2 FXYD6 MED8 KBTBD11 GDPD3 SMOX BCAS2
FICD TEX10 RPS11 ARG2 FABP7 IGSF1 CST3 PPP4R3B MAPK10 SLC22A17 RAD9A PIP4K2C HOXD3 CSNK1E BUD23 PNPLA2 GAN LSR GFAP TRAPPC14 GPM6B STAT3 DCLK2 SPINK4
